Set: PIK3CA.PIK3CB.PIK3CD.PIK3CG LJP001 BT20 24H:BRD-K58772419-001-04-7:10
Species: Homo sapiens
Database: KEA3, L1000FWD kinase drug targets library
Content: genes that change under drugs that target the kinase (L1000)

Genes (447):
ABCA1, ABCG1, ACOX2, ACSL1, ACVR1B, ADAM10, ADCY1, AFF1, AHNAK2, AIM2, AIMP2, AKAP12, AKT3, ALCAM, ALDH4A1, ALDOC, ALOX5, AMZ2, ANXA1, ANXA10, APLP2, APOH, AQP3, AQP4, ARAP2,
ARHGAP32, ARHGDIB, ARHGEF12, ARHGEF3, ARNT2, ASNS, ASPN, ATAD2, ATP1A2, ATP2B1, AUH, BAALC, BARD1, BCAT1, BEX1, BHLHE40, BIN1, BSG, C1RL, CA12, CALD1, CAMK2N1, CAP2, CAST, CCN2,
CCND1, CCND2, CCNG2, CD46, CD52, CD59, CDC45, CDC50B, CDC6, CDH1, CDO1, CEACAM1, CEACAM6, CEMIP2, CERS6, CFI, CHGB, CHIC2, CHPT1, CIDEB, CLDN18, CLDN3, CLDN8, CLEC2B, CNN3,
COL18A1, COL4A5, COL5A2, COMT, CP, CPD, CPM, CPVL, CRIM1, CRYBG1, CSE1L, CST3, CST6, CTDSP2, CTSE, CXADR, CXCL12, CXCL14, CXCL3, CXCL5, CYP1B1, CYP51A1, CYTH1, DBI, DCK,
DCT, DDIT3, DDX3Y, DEFA5, DEFA6, DEFB1, DEPTOR, DHCR7, DKK3, DLC1, DLK1, DMBT1, DNAJC12, DOK4, DPH2, DSP, DTNA, EBP, ECM1, EEIG1, EFEMP1, EHF, EI24, EIF1AY, EPHX1,
EPHX2, EPRS1, ERBB3, EYA2, EZH2, F13A1, F3, FABP7, FADS1, FAM3C, FASN, FCGBP, FHL1, FLRT2, FLRT3, FOLR1, FOSL1, FOXF2, FOXN3, FOXO4, FRAT1, FXYD2, GABPB1, GAD1, GALE,
GARS1, GDE1, GLUD1, GLUD2, GNG11, GPR143, GPRC5A, GRAMD1C, GRAMD4, GZMB, H1-2, H2AC6, H2BC5, HCAR3, HCLS1, HHEX, HLA-C, HLA-G, HMG20B, HMGCS1, HNMT, HOPX, HOXB7, HPGD, HSD11B2,
HSD17B11, HSPA1A, HSPA2, HSPA6, HSPH1, IARS1, IDI1, IFI16, IFI30, IFI6, IFRD2, IGF1R, IGF2BP3, IGFBP1, IGFBP4, IGKC, IGL, IL1R1, IL6R, INHBA, INSIG1, INSR, IQGAP2, ISG15, ITM2A,
JADE2, JAG1, KDELR2, KDELR3, KDM4B, KDM5D, KLF6, KNG1, KPNB1, KRT14, KRT15, KRT19, LAMA4, LAMA5, LAMB1, LAPTM5, LGALS1, LGALS4, LGMN, LGR4, LIG1, LMO3, LPL, LRBA, LRRC1,
LY96, MAF, MAGEA12, MAGEA3, MAGEA4, MAGEA6, MAN1C1, MAOA, MAPK1, MARCHF8, MARCKS, MARCKSL1, MAST2, MCF2L, MCL1, MCM10, MCM5, MCM6, ME1, MED13, MEGF9, MET, MKNK2, MLANA, MLH1,
MMP7, MN1, MPZL2, MRPL40, MRPL58, MSL1, MSLN, MSMO1, MT1G, MT1H, MT1HL1, MT1X, MT2A, MTSS1, MTUS1, MVP, MXI1, MXRA5, MYBL1, MYLIP, MZB1, NAV2, NBN, NCK2, NDRG1,
NME1, NNMT, NOL3, NOS3, NOX4, NPY1R, NQO1, NRN1, NT5E, NUAK1, NUDT4, NUP85, ODC1, OSBPL10, PALMD, PAWR, PBK, PCYOX1, PDCD4, PDE4DIP, PDGFD, PDLIM5, PDSS1, PDZK1, PEG3,
PENK, PERP, PGC, PGRMC2, PHLDA1, PLA2G15, PLAT, PLCB4, PLCL1, PLPP2, PLSCR4, PLXNB1, PMEL, PMM2, PNP, PODXL, POLG2, POLR1D, PPARG, PPFIBP1, PPFIBP2, PPL, PPP1R16B, PRKAR2B, PRKCB,
PRKCD, PRKCSH, PROM1, PRSS2, PSAP, PSMC5, PSMD12, PSMG1, PTRH2, PYCR1, RAB17, RAB9A, RALGDS, RANBP1, RB1, RBM47, REG1A, REG3A, REXO2, RFC5, RIPK4, RNASE4, RNASEH2A, RNF144A, RNF167,
RNF38, RPP38, RPS4Y1, RRP7A, RUNX3, S100A7, S100A9, S100P, SC5D, SCD, SCPEP1, SCRG1, SDF2L1, SEH1L, SELENOP, SERHL2, SERPINB3, SERPINB4, SERPINB9, SERPINF1, SFRP1, SFTPA2, SFTPB, SFTPC, SFTPD,
SIGIRR, SIK1, SINHCAF, SLC1A4, SMPDL3A, SOD2, SOX4, SOX9, SPARC, SPARCL1, SPINK1, SPINK5, SPRY2, SPTAN1, SPTBN1, SQLE, SRM, SRPX, SST, ST6GAL1, STAP2, STAT3, STC1, STOM, STX1A,
SUSD6, SYT1, TAC1, TACC1, TACSTD2, TBC1D9, TESC, TFAP2B, TFAP2C, TGOLN2, THBD, THSD7A, TIMP1, TIPIN, TK1, TLE1, TMEM100, TMEM123, TMEM140, TMEM47, TMEM97, TMT1A, TMX4, TNFAIP6, TNFSF10,
TNNC1, TNNT1, TNS3, TRIM16, TSPAN3, TSPAN8, TYRP1, UBE3B, UCP2, VLDLR, VRK1, WARS1, WIF1, WWTR1, XIST, XPOT, YIF1A, ZBTB18, ZFAND5, ZIC1, ZNF185, ZNF365
